Set: A549 RUXOLITINIB 100NM 72H
Species: Homo sapiens
Database: Enrichr library Sciplex Drug Perturbation Signatures 2025
Set type: genes differentially expressed after treatment with a drug or compound
Resource: https://jaspar.elixir.no/

Up-regulated or higher (499):
ABCA3, ABCC3, ABCC4, ABHD18, ABLIM1, ACER3, ACOX1, ACYP2, ADAM9, ADAMTS10, ADNP, AFF4, AGO3, AHCYL2, AKAP12, AKAP13, AKT3, ALCAM, ALDH3B1, ALMS1, ANK3, ANKH, ANKRD13D, ANKRD27, ANXA2,
AOPEP, AP3B1, APP, APTX, ARF4, ARHGAP12, ARHGAP18, ARHGAP21, ARHGAP24, ARHGAP26, ARHGAP42, ARHGAP9, ARHGEF12, ARHGEF28, ARID2, ARIH1, ATE1, ATF6, ATF7IP2, ATG7, ATOSA, ATP1B3, ATP2B1, ATP8B1, AVL9,
AXL, BAIAP2L1, BAZ2B, BBS4, BCAS1, BCAS3, BCL2L1, BLTP1, BMP6, BMPR1B, BMPR2, BNIP3L, BRWD1, CACNA1D, CACNA2D1, CAMK1D, CAMK2D, CAMSAP2, CARMIL1, CASK, CCDC137, CCDC68, CDC42BPA, CDK13, CEACAM1,
CFDP1, CFLAR, CLINT1, CLU, CNKSR2, CNTN1, CNTNAP3, CNTNAP3B, COL4A3, COPA, CPEB4, CPPED1, CREB3L2, CSGALNACT1, CSTPP1, CTNNA1, CTTNBP2NL, CUL5, CYP24A1, CYP3A5, DARS1, DCAKD, DCDC1, DDB2, DENND11,
DENND4C, DIP2C, DIS3L, DLG1, DLGAP4, DNAJC22, DNMBP, DOCK1, DSCAML1, DSTN, DUSP16, DUSP5, ECE1, ECPAS, EEPD1, EGLN1, EGR1, EIF2AK3, EIF4G3, EML4, ENSA, EPS8, ERRFI1, ESYT2, ETF1,
ETFA, ETNK1, ETS2, ETV4, EXOC6, EXT1, FA2H, FAM107B, FAM13A, FAM177A1, FAM222B, FARP2, FAU, FBXL20, FBXO11, FBXO17, FBXO33, FBXW4, FBXW7, FCHO2, FGD4, FGL1, FN1, FNDC3A, FOSB,
FOSL1, FOXJ3, FOXO1, FRS2, FRYL, FSTL4, FUT8, FYCO1, GAA, GABARAPL1, GBE1, GCFC2, GCNT2, GCNT3, GEN1, GFPT1, GGA2, GINM1, GLG1, GMDS, GNAI1, GNG12, GOLGB1, GOLM2, GPCPD1,
GPD2, GPRC5A, GPX2, GRAMD1A, GRIK5, GRN, GULP1, HIBCH, HIP1, HMG20A, HPGD, IGF2BP1, IGFBP4, IGSF11, INO80, INO80D, IP6K2, ITFG1, ITGB5, ITPR2, KANK1, KDM2B, KDM5B, KDM6A, KIAA1217,
KIAA1958, KIF13B, KIF3C, KLF3, KLF7, KLHL5, KMT5B, KRIT1, LAMA5, LANCL1, LARGE1, LARS2, LDLRAD4, LGR4, LIMCH1, LIPH, LMAN2, LMBR1, LMCD1, LPGAT1, LRP12, LRSAM1, LTBP1, LYPLA1, MAFF,
MALT1, MAML3, MAP2K5, MAP3K13, MAP3K14, MAP3K2, MAP4K5, MAPK6, MARCKS, MATN2, MCCC1, MCU, MDM2, MED13, MEF2D, MEGF9, MESD, METTL16, METTL25B, MGLL, MGRN1, MICU1, MIPOL1, MLPH, MORF4L2,
MRPL20, MRPS27, MRTFB, MSN, MTA3, MTDH, MUC5AC, MUC5B, MYH9, MYO1D, MYO5C, MYO9A, MYOF, NAMPT, NBAS, NBEA, NBEAL1, NCEH1, NCOA2, NDEL1, NDUFAF6, NEDD9, NEK9, NEMF, NFAT5,
NFATC2IP, NFE2L2, NOL4L, NR1D2, NR2C1, NR4A1, NR4A3, NRAS, NRG1, NT5C2, NUDCD3, OSBPL10, OTUD5, P3H2, P4HA1, PAPPA, PATJ, PCDH9, PCED1B, PCGF5, PCNX4, PDE10A, PDE3A, PDE7A, PDE8B,
PDIA3, PDLIM5, PDS5A, PDXK, PER2, PHACTR4, PHLDB2, PHYKPL, PIK3C2A, PIP5K1A, PITRM1, PLAUR, PLCB1, PLCB4, PLCH1, PLD3, PLEKHH2, PNISR, POLG2, PON2, PPP1R21, PPP2CB, PPP2R5C, PPP6R2, PRICKLE2,
PRKACB, PRKAG2, PRKCSH, PRKN, PSD3, PTGR1, PTK2, PTP4A2, PTPN2, PTPRF, PTPRK, PTPRM, PUM1, R3HDM2, RAB1A, RABAC1, RABGAP1, RACK1, RAD9A, RALGAPA1, RANBP9, RAP1B, RAP1GAP2, RAPGEF2, RBM39,
RBMS2, RBPMS, REEP5, RERE, RETREG3, RHOT1, RHPN2, RICTOR, RIN2, RIOK3, RIPK2, RNASE1, RND1, RNF10, RNF103-CHMP3, RNF111, RNF115, RNF19A, RPL13A, RPL15, RPL18, RPL34, RPRD2, RPS3, RRBP1,
RSBN1L, RTN3, SANBR, SELENOS, SENP6, SETX, SFI1, SGCE, SGSM2, SHANK2, SHLD1, SIPA1L3, SKI, SKIL, SLC12A2, SLC22A3, SLC25A13, SLC2A3, SLC35F3, SLC37A3, SLC38A2, SLC39A11, SLC41A2, SLC44A5, SLC5A11,
SMC6, SMIM14, SMOC1, SMURF2, SNAP25, SNRPD3, SOX4, SPAG1, SPATA6L, SPATS2, SPICE1, SPNS1, SRC, SRGAP1, SRSF4, ST6GAL2, ST8SIA4, STAT5B, STAU2, STRN3, STYXL1, SVIL, SYAP1, SYT1, SYT17,
TACC1, TANC2, TAOK3, TBC1D16, TBC1D8, TBXAS1, TC2N, TCF12, TCF25, TFPI, THSD4, THSD7A, TIPARP, TLE1, TM9SF3, TMC5, TMEM123, TMEM156, TMEM165, TMEM41B, TMEM44, TMEM65, TMOD3, TNFRSF10B, TNFRSF10D,
TOX3, TP63, TPCN1, TPM4, TRA2A, TRAM1, TRIO, TTC28, TTC6, TUG1, UBE2H, UBE2J1, UBE3D, UBE4B, UBR5, ULK2, UNC13B, USO1, USP3, USP36, USP42, USP53, UTRN, VASP, VCAN,
VPS13B, VPS35L, VPS54, VPS8, VSIG10, VWA8, WAPL, WDPCP, WIPF2, WNK1, WSB1, WWP1, YAP1, YWHAZ, ZBTB20, ZCCHC7, ZER1, ZFC3H1, ZKSCAN1, ZNF292, ZNF331, ZNF33B, ZNF609, ZSWIM7

Down-regulated or lower (500):
AARS1, AATF, ABCC1, ABCC2, ABTB3, ACLY, ACTN4, ACTR3, AFG2A, AGPAT5, AK1, AKR1B1, AKR1B10, AKR1C1, AKR1C2, AKR1C3, ALDH3A1, ANAPC7, ANKRD11, ANLN, ANTXR1, ANXA1, AP1S3, AQR, ARB2A,
ARHGAP11B, ARHGAP35, ARHGAP5, ARHGEF11, ASAP1, ASPH, ASPM, ATAD2, ATAD2B, ATP1A4, ATP1B1, ATP6V0E1, BABAM2, BAZ1B, BICC1, BICDL1, BIRC6, BLVRB, BORCS5, BPTF, BRCA1, BRCA2, BRI3BP, BRIP1, BSG,
BZW2, C1QBP, C2CD3, C5, CA12, CALD1, CALM1, CALM2, CALR, CAPN2, CAVIN1, CBX5, CCDC150, CCDC88A, CCNB1, CCND1, CCNI, CCT3, CCT4, CD151, CDC123, CDC27, CDC42SE2, CDCA2, CDK6,
CDKAL1, CEACAM6, CELF1, CENPF, CENPK, CENPP, CEP170, CHD1, CHD1L, CHD3, CHD4, CHD7, CLDN2, CLTC, CMC2, CMIP, CNNM1, COA1, COMMD1, COX4I1, COX8A, CPLX2, CSNK2A2, CTBP2, CTSD,
CUX1, CXCL5, CXXC1, CYB5B, CYRIB, DAPK1, DCBLD2, DDX56, DHCR7, DHDDS, DIAPH3, DIP2B, DNAJA3, DNAJC5, DNAJC7, DNM1, DNM2, DOCK10, DOCK3, DST, DTD1, DYNC1H1, DYNC1LI1, EEA1, EEF1B2,
EEIG1, EFNA5, EFTUD2, EGFR, EIF3A, EIF3H, EIF4G1, EIF4G2, EIF5AL1, EIF5B, ELOVL6, EMC10, EML2, ENO1, EPAS1, EPS15, ERC2, EXO1, EXOC6B, FADS2, FAF2, FAM13B, FANCD2, FANCI, FASN,
FDPS, FGA, FGD6, FLNA, FLNB, FOXK2, FOXN2, FOXP1, FTH1, FTL, G3BP2, GABRB3, GAN, GAPDH, GIGYF2, GLS2, GNE, GOLIM4, GOT2, GPBP1, GPC6, GPHN, GPR107, GRIN2D, GSK3B,
GSPT1, GSR, GTF3C1, HACD3, HDAC4, HDLBP, HECTD1, HELLS, HERC1, HIBADH, HIF1A, HNRNPA2B1, HNRNPU, HSDL2, HSP90AA1, HSPA5, HSPA9, HSPD1, IDH1, IGF1R, IMPDH1, ISG20L2, ITGA3, ITSN1, ITSN2,
JAG1, KANSL1, KDELR1, KIDINS220, KIF14, KIF18B, KIF21A, KIF4A, KLHL8, KMT2A, KPNB1, KRT18, KRT19, KRT7, KRT8, KRT81, KTN1, KYNU, LAMB1, LARP1, LASP1, LCLAT1, LDAH, LDHA, LDLRAD3,
LMAN1, LMNB1, LMTK2, LOC112694756, LRBA, LRIF1, LRIG1, LRMDA, LRRFIP1, MAP3K20, MAP7, MBNL1, MCM10, MCM4, MCM7, MCM8, MDN1, MED13L, MGAT5, MGST1, MIA2, MIGA1, MKI67, MLEC, MLLT10,
MLLT3, MRPS35, MSH3, MTCL1, MTG2, MTPAP, MUSK, MYO1B, MYO1E, MYO5A, N4BP2L2, NAA25, NAA50, NCAPD2, NDUFAF2, NDUFB9, NEO1, NFIB, NFKB1, NIPSNAP1, NOP58, NPC1, NPRL3, NQO1, NR3C1,
NRCAM, NRDC, NRIP1, NUCKS1, NUP214, NUP93, OLA1, ORC3, OSGIN2, P4HB, PANK2, PARG, PBX1, PCCA, PCDHB16, PCNA, PCSK6, PDCD6IP, PDE4B, PDE4D, PDE7B, PDIA4, PDIA6, PDZD8, PEX14,
PFN1, PHB2, PHF21A, PICALM, PITPNA, PITPNM2, PKM, PKN2, PLEC, PLIN3, PLOD2, PLPP1, PMEPA1, PMS1, PNPT1, POLA1, POLR2L, POTEF, PPM1G, PPP3CA, PRAG1, PRDX1, PRKAR2A, PRKCA, PRKD1,
PRKDC, PROC, PRPF40A, PRPSAP2, PRR11, PRR14L, PRRC2B, PRRC2C, PSEN1, PSMA4, PSMB5, PSMD14, PSMD3, PTGES2, PTGES3, PTPN11, PTPN12, PTPRJ, PUM2, RAB10, RABEP1, RAD51B, RALY, RAPH1, RARRES1,
RBFOX2, RBM15, RBM47, RCL1, RCOR1, RDH11, RNASEH1, RNF216, RNF43, ROBO1, ROCK2, RPL23A, RPL30, RPL35, RPLP1, RPN1, RPS12, RPS16, RPS17, RPS19, RPS6, RPS7, RSPO3, RTN4RL2, S100A10,
S100A4, SAE1, SAMD4B, SBF2, SCD, SDC1, SDCCAG8, SEC11A, SEMA3C, SEPTIN9, SERPINA2, SETD2, SFTPA2, SGO2, SH3KBP1, SIK3, SKA2, SKAP2, SLC1A5, SLC20A2, SLC3A2, SLC45A4, SLC7A1, SLC7A11, SMAD3,
SMIM44, SNRPD2, SNX17, SPECC1, SPTBN1, SQSTM1, SRPK1, SRRM2, SRSF10, SSH1, ST3GAL2, STK24, SUPT16H, SUPT3H, SUZ12, SYNE2, TAF15, TAGLN2, TANGO6, TAOK1, TASOR2, TAX1BP1, TBC1D5, TCERG1, TCF7L2,
TEAD1, TGOLN2, THRB, TKT, TLK1, TLN1, TMEM131, TMEM135, TMEM43, TNPO1, TNPO2, TOB1, TOMM40, TOP2A, TOPBP1, TOR1AIP2, TPD52L1, TPI1, TPM2, TPR, TPX2, TRAPPC12, TRAPPC9, TRERF1, TRIM28,
TRIM56, TRIP12, TRRAP, TSPAN4, TTC19, TTC23, TUBA1B, TUBA1C, TUBB, UBASH3B, UBC, UBE2E2, UBE2G1, UBE2N, UBE2R2, UBL4A, UGDH, UGGT1, UHRF2, ULK4, URI1, USP48, UTP20, VCP, VDAC2,
VIM, VPS13C, VPS35, VPS72, VRK2, VTI1A, WAC, WDHD1, WWC2, WWOX, WWTR1, XPO1, XRCC5, XXYLT1, YWHAE, YWHAG, ZBTB38, ZDHHC13, ZFAND3, ZFAND6, ZFR, ZFYVE28, ZNF507, ZNRF3, ZRANB3
